Eptifibatide
Homo sapiens, Enrichr library LINCS L1000 Chem Pert Consensus Sigs

Set type: genes differentially expressed after treatment with a drug or compound
Resource: https://maayanlab.cloud/sigcom-lincs/#/Download

Up-regulated or higher (245):
IL17RB ASRGL1 CLEC11A SRPX KLF2 SNX11 SORD FXYD6 PDP1 ST3GAL5 CADPS2 JUNB TMT1A PIR SPP1 HLA-DQA1 ZIC1 DKK1 EIF5 NEBL GATA2 TRPM4 RCAN1 DNTT CAPN1
EPHX2 RNH1 GASK1B MAP4K4 JPT2 EAPP DUSP2 IGLL1 ALDH1A2 ACOX1 ICAM2 PNKP CLTB MEIS2 SKAP2 PLBD1 WWTR1 DICER1 FAR2 E2F2 GSTP1 BTK SMAD5 HPRT1 CRYL1
EGR1 COG7 TMEM50B TIAM1 TMPO ENPP2 TRAPPC3 KLHL24 MAFF VCAN SPRY2 GOLGA7 CCNA1 CCDC6 EFEMP1 TRPV2 SKI IFI16 RAB25 NR3C1 GALC AOC1 AKR7A2 NR1D2 TGFBR2
CTSH ITGAE ITM2A GABRP SPINK1 IL2RG PEG10 NDFIP1 CD200 NT5E TMEM176B CRYBG3 GNAI1 WEE1 CLDN8 PSMB8 HLA-DRA PCSK1N MAOA NEFH ALDH1A1 SH3TC1 FKBP5 IFRD2 AK4
ENDOD1 RIPK2 RHOB RHOC NPR3 CLIC1 SSBP2 G3BP1 SH3YL1 SORBS2 C7 PRKCH IL6ST FAIM LYPLA1 MDFIC FAIM2 TYRP1 AK2 MTUS1 CRK ID3 MAL NCAM1 STXBP2
ATF3 SFRP4 SLC39A4 STEAP1 SYT17 P2RX5 KLK11 AKAP12 PADI2 LILRA2 HOXB2 PTGER3 ZBTB10 LMO2 PEG3 IGF2BP3 CAST DYRK3 IDH2 ACP6 EFNB2 BTG1 CTNNAL1 RBM42 MDK
ARMCX2 EMP1 PDE8B GAS1 SRPX2 ACTA2 IRS2 TSPAN7 TPO PSMB9 RAP2A ADD3 KLF4 ISLR KLF10 CORO2B DACT1 BAMBI PLPP3 SLC5A6 LHFPL6 PUDP POSTN EGR2 RRAS
TBXA2R TEAD1 IER3 CEBPD ME2 RGS4 ENC1 TMEM176A HTRA1 KLF9 GPX7 KRT19 DENND2D ARHGAP26 ERAP2 PTX3 CIAO3 PCOLCE2 IER5 FGF1 CYCS MMP12 ZNF423 FLRT2 PTPRN2
PLAT DPYD PDGFRA RIOX2 MEGF9 AGT HLA-DRB1 AGR2 TBC1D8 BNC2 FGFR3 NRP1 SMARCA1 TSPAN8 RBP1 ALDH1A3 CLMN PTGER4 NRP2 ANK2 TNFAIP3 KCTD12 MATN2 TCL1A TSPYL5
CSRP2 TPM4 FABP7 MYB MAPK13 PEBP1 FABP5 GSTM5 PSCA NRN1 EGR3 NDRG1 BIK AHCY STAP2 NRCAM PRRC1 AKR1C2 INPP5F HOXA1

Down-regulated or lower (247):
TRPA1, MAMLD1, LSM5, IGFBP3, UCP2, LYZ, SFTPB, TIMCC, CDH17, SLPI, CLIC5, AHSP, NR4A2, KAT2B, CRISP3, HMBS, GRB14, ADGRG2, CLGN, AMDHD2, MAP7, GREM1, PIK3CA, STK10, ASNS,
DEFA5, CST1, IL11, SLC30A1, NAGK, QSOX1, SLC12A7, PLXND1, LACTB2, NFE2L3, RRS1, CXCL6, APOC1, AXL, DST, INAVA, CCL11, PPT1, PCNA, KCNS3, ANOS1, SCGB1A1, SCGB2A2, ALAS2, MCOLN1,
KRT20, S100A4, E2F3, SERPINB9, TDO2, MN1, MYBL1, BCAP31, RRAD, DCPH1, NOTCH2NLA, SUB1, NRIP1, SEL1L3, REG1B, RRBP1, LAPTM4B, TPP1, NVL, ENPEP, INHBB, MFGE8, TSPAN12, CA2, DSE,
RBM26, CXCL2, GSPT2, PLAC8, CXCL14, TRIB3, SCD5, ADCY1, P3H2, MBOAT7, ADGRG6, SH3BP4, SLC38A1, SACS, ATP2B1, SDC4, JCHAIN, DYNLT1, EDRF1, REG1A, MT1M, CASP10, LMO3, OLR1, PXDN,
CSAD, MMP3, ITPR3, DAPK1, PPFIA1, LEPROTL1, CCL2, CDC34, WDR26, MAP3K7CL, YTHDC2, PIP, RET, CFD, CAMSAP2, HMGN3, ATP8B4, EXOSC4, MET, MAGEA4, CHAC1, PRDX2, GRINA, KRT17, PLK2,
LUM, FBXW12, ITM2C, HSPB8, CYP26A1, SLC7A5, FKBP4, ZIC3, CHN1, CD55, NPTX2, PNPLA6, CCR2, EPB42, SERINC1, PON2, ZNF117, KRT14, SH3BGRL, MEX3D, RND3, ARNT2, CBS, OGT, MINPP1,
SEC14L1, CCL18, ZBTB20, REEP1, IFITM1, PON3, TMEM45A, JADE1, TMEM158, TFEC, CCDC92, METTL3, CCL8, PIGL, FOXG1, KDM7A, DENND1B, DNAJA3, SOCS1, CASP8, SCGB1D2, AGRN, S100A8, AQP3, SCD,
TGFB1, LPCAT1, HBD, FOXF1, LY6E, FRZB, SLC20A1, TFPI2, TTC13, KRT18, SLC39A8, SOX11, ADD2, BEX3, VOPP1, ST6GALNAC2, HMOX1, SFTPD, DEGS1, ZNF395, FUT1, PMP22, KLRB1, CYP1A2, PERP,
PLAAT3, SLC34A2, RBM34, GOLGA8A, EPHA2, PSMB1, PGGHG, CPA3, PAPSS2, SFN, AMIGO2, ASS1, ORC1, INPP4A, CNIH4, CDH6, ST6GALNAC5, NNMT, IL32, TAPBP, OSBPL10, SPRR1B, KRT6A, PRP4K, EXT1,
THY1, DCLK1, ADARB1, SLC6A8, APMAP, MFSD1, NXN, DNAJB6, CLPX, RUNX3, GPR171, PPP3CA, GNAS, PSAT1, PRKCI, RNASET2, PTPRO, IFNGR1, TNIK, FAM13A, TNFRSF17, SELENOP
